Organism: Rattus norvegicus
Source: Enrichr library TG GATES 2020
Set type: genes differentially expressed in rat or human cells and tissues after a compound
Resource: https://toxico.nibiohn.go.jp/english/

Genes (70):
Acer2, Acot4, Adamts1, Akap8l, ALDR5, Angptl4, Avpr1a, Bcar3, Casp4, Clk1, Crebrf, Cyp26b1, Ddx52, Edem1, Edil3, Efna1, Enc1, Epha2, Fam13a, Fan1, Fgf1, G6pc2, GM14744, Gna14, Gpam,
Gpx2, Gsta3, Hes1, Id2, Id4, Igfbp2, Il6r, Ip6k2, Irf2bp2, Lpin1, Lpin2, Mertk, Mfsd2a, Nedd4l, Nfe2, Nfe2l2, Nr1i3, Pkdcc, Polg2, Pptc7, Prkab1, Proser2, Ptgis, Ranbp17, Rasgef1b,
Rbm39, Rell1, Ripk4, Rnf152, Rnf41, Robo2, Sh3bp5, Slc13a3, Slc38a3, Slc44a4, Spring1, Tmem252, Tnfaip3, Traf6, Ugt2b1, Ugt2b34l1, Usp2, Zfp189, Zfp354a, Znrf3

Set: 7d ACZ
